Silenced gene: SLC39A7
Species: Homo sapiens
Database: CM4AI KOLF21J CRISPRi Gene Perturbation Atlas, Harmonizome

Up-regulated genes (252):
ABCA13, ACP4, ADAM12, AEBP2, AGAP2, ALDH8A1, ALOX15B, ANKRD30B, ANKRD31, ARFIP1, ARHGDIG, ARMCX5-GPRASP2, ATF6, AXIN1, BAHD1, BBS9, BCL2L15, BCO1, BIRC3, BNC1, BSX, C12orf71, C21orf91, C2CD4D, C3orf80,
CAMK2A, CANX, CATSPERT, CBX8, CCDC183, CCDC62, CCNO, CD248, CD27, CD300LG, CD38, CDH5, CEBPA, CEP295NL, CFAP184, CFAP299, CFAP74, CFAP97D2, CHRNA6, CLCNKB, CLEC14A, CLIC2, CNTF, CNTN3, CNTN6,
CNTNAP2, CRYBA4, CRYGN, CXCL14, CYP2C19, DAND5, DAPL1, DCSTAMP, DDX21, DEPP1, DIO1, DISP2, DNAAF1, DNAH10, DPF3, DPY30, DRD5, EBF2, EFCAB3, EFCAB9, EHHADH, ENTPD3, ENTPD8, EP400, EPN3,
ESPNL, FAABTP, FAM133A, FAM153A, FAM177B, FANCD2, FCAR, FDXACB1, FGF7, FLRT3, FOXS1, FRRS1L, FTO, GBP4, GBP6, GBX2, GIN1, GJA9, GOLGA6L7, GOLGA8H, GPM6A, GPR149, GPR34, GPR62, GPR78,
GPRASP1, GPX5, GRAPL, GRIA3, GSTT4, H2AC17, HRH1, HRH4, HSP90B1, IGSF22, IL1R1, INSRR, IRF2BP1, ITSN2, IZUMO1, JPH2, JUNB, KCNK2, KLK14, KLRF1, LCT, LIME1, LOC114841035, LY6S, LYPD3,
LYPD5, MAGED4, MAMDC4, MEI1, MEIOB, MEP1B, MICAL2, MISP3, MORN5, MPP1, MSANTD5, NFAT5, NFE2, NIBAN1, NLRP9, NPC1L1, NPFFR1, NPPA, NUDT18, NWD1, NWD2, NXPH4, OAZ3, OCM, OR10A4,
OR2L2, OR51M1, OR9A4, OSBP, P2RY8, PABPC1L2B, PAK2, PCDHB13, PCDHB3, PCDHB9, PCDHGA7, PIGR, PKD1L1, PKDREJ, PLA2G2A, PLEK2, PLSCR2, PNLIPRP2, PNOC, POLL, PPIB, PRH1-TAS2R14, PROC, PROKR1, PSORS1C2,
PTGDR2, PTP4A1, PTPRQ, RASD2, RASSF9, RBKS, RBM20, REM2, RHOJ, RIBC1, RIBC2, RIMBP2, RNASE11, ROPN1B, ROPN1L, S100A14, SAR1A, SCGB3A2, SCN3B, SDSL, SEL1L2, SENP5, SERPINA5, SERTM1, SHB,
SIAH3, SIX2, SLC1A3, SLC30A3, SLC35G5, SLF1, SP140, SPAG6, SPDYE6, ST14, STAR, STRIP2, SUV39H1, SYCP1, SYT5, TCHH, TCN2, TM4SF5, TMEM132B, TMEM191C, TMEM275, TMF1, TMX2, TNFAIP8, TNFRSF11A,
TNFRSF19, TNFSF10, TOMM20L, TPCN1, TPPP, TRIM74, TRPC7, TSPAN10, TST, TTLL9, TUBB8, UBE2J1, UGT1A8, UPK3A, USP50, USP9X, UTRN, VEGFD, VWA5B2, WDR5, WNT3A, ZACN, ZMYM1, ZNF26, ZNF322,
ZNF623, ZNF644
